Gene list: GPR113 knockdown 96h HCC515
Species: Homo sapiens
Database: Enrichr library L1000 Kinase and GPCR Perturbations
Set type: genes differentially expressed after knockdown, knockout, mutation or overexpression of the named gene
Resource: https://clue.io/

Up-regulated or higher (300):
ABCC9, ABHD6, ACE, ACTR5, ADAM20, ADAM22, ADRA2C, AGAP2, AIRIM, AKIP1, ANKRD26, AOAH, AREL1, ARHGEF9, ARID3A, ARL6IP1, ARSL, ASNSD1, ATP2B3, ATP5F1C, ATP6AP2, AXIN1, BAZ2B, BCL7C, BORCS6,
C11ORF48, C11orf58, C13ORF41, C5AR2, C6orf15, CACNA1F, CACNA2D1, CAD, CARD14, CASP10, CBFA2T2, CCDC57, CCNI, CCT6A, CD4, CDC37, CDH10, CKLF, CLN3, CLPX, CNTLN, COPS8, COPZ1, CPSF1, CRYGD,
CSH2, CST8, CTTN, CWC25, CYP2B6, DCAF17, DDO, DDX42, DFFB, DGKB, DNAJA3, DNAJB2, DNAJC15, DRD4, DYNC2H1, EEF1A1, EEF1AKMT3, EPB41L5, EPS15L1, ERC1, ERC2-IT1, ERCC2, ERG28, FAM3A, FARS2,
FCN2, FDPS, FGFBP1, FN3K, FOXL1, FPR3, FSCN2, FSHB, GABRG2, GDAP1, GHSR, GNA11, GNAI3, GNL3L, GORASP2, GPLD1, GRIA3, GRIP1, GRM8, GTF3C3, GTPBP10, GUCY1B2, GUK1, GUSBP11, H1-6,
H2BC6, HAAO, HAND1, HGC6.3, HIKESHI, HMGCR, HMGXB3, HNF4G, HNRNPUL1, HOXA5, HRH4, HSPA1L, HTATSF1, HTR7, IFNA16, IGKV1-5, IGLL3P, IL18R1, IL19, IL1RAPL2, INTS14, IPO7, ITPR2, JCHAIN, KCNC3,
KHDRBS1, KIF14, KIR2DS5, KIR3DX1, KLK15, KRT19P2, KRTAP4-7, LCOR, LINC00588, LINC01565, LMTK1, LOC100130331, LOC100134713, LOC644450, LRPPRC, LSG1, MAMLD1, MARS1, MDH2, MEAF6, MEAK7, MED18, MEX3D, MFAP1, MORF4L1,
MORF4L2, MRPL33, MSX1, MTMR14, MUC4, MVD, MYCNOS, NCOR2, NF1, NLRX1, NOD1, NOL4, NPAP1, NPDC1, NPHS2, NPIPB3, NPY2R, NRAS, NRF1, NRP2, OGA, ONECUT1, OR10C1, OR12D2, PACC1,
PASK, PCDH11X, PCDHA2, PCSK1N, PGAM1, PGCKA1, PHF2, PKDREJ, PKNOX2, PLA2R1, PMCHL1, PNN, POLR2B, POP5, PPARD, PRDM2, PRKAR1B, PROC, PRPF3, PSMB2, PSME3IP1, PTPN22, PTTG2, PURG, QTRT1,
RAD17, RAD51, RARS2, RASL10A, RBM12, RBMS2, RECQL5, RFC1, RGS7, RNF40, ROGDI, RPL10, RPL13A, RPL19, RPL23A, RPL3, RPL32, RPL41, RPL7, RPRM, RPS15, RPS18, RPS24, RPS28, RPS6KA6,
RRAS, RREB1, RRH, RRS1, RXFP3, SAMD14, SAMD4A, SCAMP2, SCAND2P, SCARB2, SCN8A, SEC31B, SEMA3C, SERPINE1, SERPINF1, SH2D3C, SIRT5, SLC1A7, SLC25A22, SLC25A31, SLC34A2, SLC35E1, SLC49A3, SLIT1, SMIM8,
SNX29P2, SNX3, SPI1, SPRYD7, SSX7, ST8SIA3, STX2, SYMPK, SYT5, TAAR3P, TACR1, TAF1B, TAF5L, TAF7, TAS2R4, TBCB, TCEAL1, TDRD12, THTPA, TK2, TLR3, TMEM135, TMEM94, TMUB2, TNFSF18,
TPR, TPSG1, TRGV5, TRIB2, TRMT2B, TRPM6, TSG101, TSPAN9, TTLL1, TUBGCP2, U2SURP, UBIAD1, UBXN8, VPS11, VPS45, WDR45B, WNT5B, WRNIP1, WWP2, ZDHHC17, ZIC1, ZKSCAN5, ZNF10, ZNF3, ZNF576

Down-regulated or lower (300):
AANAT, ABCC3, ABCF2, ABHD8, ACADS, ACOT11, ACOT9, ACTL7A, ADAM10, ADRA1A, AFF3, AGK, AKAP3, AKAP4, ANKRD53, APC2, APOBEC2, ARHGEF38, ASIC4, ASRGL1, ATP1A2, ATP5MC1, AUNIP, AZGP1P1, BCAT2,
BIRC5, BMP8A, BMPR1A, BRD3OS, BRF2, C22orf31, C9ORF38, CA5A, CACNA1S, CACNB1, CAMKMT, CAPN11, CATSPERG, CATSPERZ, CC2D1A, CCAR2, CCDC134, CCT8L2, CDC20, CDC45, CDC6, CDK20, CDKL5, CDR2, CEBPG,
CINP, CLCN2, CLCN4, CNNM1, CRHR2, CRYBB1, CYBRD1, DDB1, DDX52, DESI2, DIAPH2, DLEC1, DLG3, DNAAF8, DOT1L, DR1, DSCC1, DTNB, DYM, EDAR, EIF1, EIPR1, ELF1, EPB41L1, ESRRB,
ETV3, FAIM2, FAM186A, FAM215A, FAN1, FANCC, FBXO24, FBXO40, FEM1C, FHL2, FNDC11, FOXB1, FSCN3, FUBP3, GABPB1, GATA1, GCC2, GEMIN8, GFRA3, GJA3, GMPS, GPR132, GPR137, GRIK4, GSTCD,
GTSE1, H1-1, H2AC25, H2AZ2, H6PD, HARS1, HDDC2, HESX1, HOXB8, HPS1, HRC, HS2ST1, HS3ST3B1, HSPA1A, HSPB1, HTR2B, HTR4, IGHA1, IL17A, INTS7, ITIH5, KANK1, KCND1, KCNH4, KCTD5,
KDM1A, KDM4A, KIF11, KIFBP, KIFC1, KMT2D, KRT31, KRT37, KRT84, L2HGDH, LAP3, LDB3, LENEP, LGALS8, LILRA1, LIMK2, LMNB2, LMOD1, LOC220077, LRRC41, MAPK9, MARCHF5, MCHR1, METAP1, MGAT5,
MINPP1, MMP19, MRM3, MRPS14, MS4A2, MSRA, MSX2, MTA2, MTMR4, MTNR1A, MUSK, MXD3, MYH15, MYH7, MYL11, MYL4, MYO7B, NECTIN1, NFKB2, NMT1, NMUR1, NPY4R, NR2F6, NRG1, NUBP2,
NUDT18, NUP85, NUP88, OBSCN, ODF1, OR2F1, OR3A2, PANK3, PARM1, PATZ1, PCCA, PCDHA5, PCDHGA11, PCYT1B, PER3, PEX7, PHACTR4, PHKG1, PHLDA2, PIAS4, PIGC, PIK3R3, PKMYT1, PLOD2, PLXNB3,
POP1, PP14571, PPARA, PPEF2, PPP3CA, PRAF2, PRCC, PRDM16, PRDM5, PRKCD, PROCR, PSMA3, PSME2, PSPN, PVT1, RAB28, RAB40B, RALA, RBFA, RBMY2FP, RFPL2, RFX1, RGS13, RHOC, RIBC2,
RND3, RNF126P1, RPL23, RPL3L, RPL7A, RPS6KA4, RWDD2A, SARDH, SCNN1D, SEMA3D, SEMA4G, SEPHS1, SETBP1, SETMAR, SHH, SIVA1, SLC12A8, SLC52A1, SLC5A5, SNRPA, SNTB2, SOCS3, SOX14, SPA17, SPACA1,
SPACA9, SPTB, SRC, SRY, SSNA1, SSPN, ST8SIA5, STMN3, STX1A, SYDE1, SYNGR2, SYNJ2, TAB1, TACC1, TCEAL2, TCTA, THAP3, THOC1, TLE1, TNNI2, TRAIP, TRAK2, TRIM28, TRPC3, TSGA10,
TSSK1B, TSSK2, TTF1, TTI2, TTLL5, TUBB7P, TULP1, TULP2, TXNRD2, TYMS, UFD1, UNC93A, UTP25, VWF, WDR11, WTAP, YPEL1, ZC3H7B, ZDHHC13, ZMPSTE24, ZMYND10, ZNF205-AS1, ZNF446, ZNF480, ZNF652
